# CPC009 HA1E 6H-BRD-K83670234-10.0

Organism: Homo sapiens
Source: Enrichr library LINCS L1000 Chem Pert
Set type: genes differentially expressed after treatment with a drug or compound
Resource: https://clue.io/

Up-regulated or higher (109):
ACAA2 ADAM17 AFF1 AGER ALDH9A1 ALDOA APOA1 ARHGAP19 ASRGL1 BCL6 BNIP3 CALU CAPG CCND2 CDYL CLCNKB CLEC1B CNOT3 CNOT8 COPZ1 COX7A2 COX7B CSF2RA CYP1A2 DNPH1
DTNA DUSP6 DYNLT3 EHBP1 EID1 ENDOU FASTKD5 HAVCR1 HNRNPA3 HUNK IBTK ICMT ID3 ID4 IER3IP1 IFI44L IGF2R IGFALS IL22RA1 IL27RA IL6ST INF2 ING1 IQCC ITGA2B
KCNQ2 KLK13 KNOP1 L1CAM LAMB4 LARP1 LILRB3 LIMCH1 LIMK2 LOX MAPKBP1 MFNG MLN MRPL24 NOX4 NPHS1 NR0B1 NR0B2 NR2E3 NR3C1 NR3C2 NR4A3 NRXN2 NSUN6 NUDT7
OPRM1 OR10J1 PHC1 PKLR PNLIPRP2 PPFIBP2 PPIA PRAMEF11 PRKX PROM1 PRPF18 PRR16 PTPN22 PTPRC RREB1 SHTN1 SLC26A1 TBC1D1 TCF12 TJAP1 TLE4 TMT1A TP53AIP1 WASHC3 WNT7A
YIPF1 ZBTB24 ZFAND5 ZNF783 ZNF787 ZNF79 ZNHIT2 ZNHIT3 ZNHIT6

Down-regulated or lower (179):
B4GALT1 CEP135 SMNDC1 CREBZF HDC GNA12 SYP DGKZ CALCA PPP1R17 CALU ASPHD1 EML3 SLC25A14 CCNL1 AQP1 ADD3 LYRM1 JADE2 BABAM2 CROCC PAXBP1 STUB1 GRK5 CGREF1
AKT3 HEMK1 ASPN CRLF2 ELAC1 HCG4 FOXP3 ARL4D GGTLC2 ARID5B PTK2B AKR1A1 ARID3B SORBS3 STAT5B CD163 CTF1 CBFB FOXG1 ANO2 GFI1B ARHGAP28 NUS1P3 ARPC2 DNAI2
NNT CCND3 ASB1 GTF2E2 CEP83 ESRRA KHDC4 AIMP2 CD7 ARIH2 AMDHD2 TP53BP1 EED ACAP1 RECK KLHL21 GNAS CHRNG BNIP3L CHTOP DYRK1B CTRL ESR1 CYP20A1 FCHSD2
ATXN7L1 ADSL GADD45A ARSL MAPKAPK2 CA12 LIPA CASP3 RPN1 ANKRD10 FLOT1 HIKESHI GET1 OXA1L ABCD2 EGFR COL9A2 CD28 DEPDC5 ADAM11 ANXA5 CREBBP CYP4A11 GOLPH3L NUP93
ATP6AP2 CYLD DAXX CYRIA TMCO1 BAP1 TSR3 ABLIM1 BTC KIF14 GDNF HEG1 ZNF586 GJB1 AASS BCR CALML4 ARHGAP25 AP3S2 BLOC1S1 BRD4 CSNK2A1 HOXA2 CSN3 FDFT1
CCHCR1 RXYLT1 STAT3 ADAMTS2 SPAG7 ARHGAP35 FOXC2 DUS1L NALF2 CDC42BPA SQOR ARMCX6 CALM1 BHLHE40 JMJD6 ASMTL-AS1 ACADL GOSR1 CAMK1G FBXO38 P4HTM CCT8 MNAT1 HSD17B11 AUP1
ALOX12 EIF4A1 ACTC1 FFAR2 COPS7A DPYD SH3BP5 DCLK2 CHI3L1 DNAJA3 MAP2K5 GYPA GRIN2C ANGPTL2 XPO7 DENND1C FAM184A DDX19A CHIC2 DENR ACAT1 PHGDH CCDC25 RAB3GAP1 RAC2
PSMD9 CD3G CCN2 HROB
